Genes Down-Regulated In Myotonic Dystrophy 2 Markers In Human Biceps Brachii GSE37084
Homo sapiens, Enrichr library HDSigDB Human 2021

Study: GSE37084
Set type: gene signatures collected for Huntington's disease research
Resource: https://www.hdinhd.org/

Genes (370):
CARS2, INPPL1, VCL, NREP, ATP9B, TADA2B, POLE, TNS1, DCUN1D4, DVL3, IDE, SMDT1, MSRB3, KIAA2013, SRF, TMOD1, CALCOCO2, ANKRD52, POMGNT2, ADRM1, STK40, MYORG, BHMT2, FAM53C, UNC13C,
TXNL1, TTLL7, KCNJ12, SYNPO, MLEC, EFEMP2, CBX7, CCDC198, NUMA1, MBP, PDLIM2, RNF41, KBTBD12, AKAP7, RNLS, CASTOR3P, P2RX6, PODNL1, NMRK1, IFNLR1, NUDT19, EIF2S2, STXBP5, RORC, CHMP3,
SAMD4A, SPATS2L, TRAPPC9, DNM2, FAM89B, TBC1D9B, MTHFS, EGLN2, GUCD1, TPM2, MFF, CRTC2, IRX3, METTL22, UEVLD, TCF19, EEF2K, GRIP2, RAPGEF1, ITGA7, NEAT1, EIF4E3, AMFR, STEAP3, PLIN4,
COPZ2, DNASE1L1, TMEM109, LDLRAD4, RARA, ASXL1, SLC8B1, SMYD2, CAMK2A, IQCM, MLF1, AK9, KRT33A, HOXB2, CSTF2T, THNSL2, TNNI1, CACNA1S, B4GALT1, CRTAP, SELENOW, NIN, DYNC1LI1, MAN2A2, RHOD,
VAPA, OSBPL7, CYB561A3, PGK1, TACC2, DAB2IP, ARMC8, MED25, ZFYVE9, SCMH1, RHOT1, SLC6A8, PHF10, COL2A1, TMEM184A, PARM1, BCAR1, IKZF4, HS6ST2, DOCK5, FAAH, NUPR1, PABPC4, TM2D3, ALDOA,
CD99, ATP6V1B2, NONO, CIMIP2B, IMPDH2, LMO2, AGO2, SDHD, VEGFA, MYLK2, TMEM143, MBNL1, UBE2D3, EXOC7, FAM43A, DVL1, KLHL24, CNOT7, DEPTOR, TTC3, ABLIM2, PDLIM7, MIR100HG, DMRT2, BNC2,
TMEM233, MPRIP, CYP27A1, SYNGR1, MAF1, HINT1, PRXL2C, CTDSP1, NR1H2, BCAS3, KIF21A, DUSP13B, EPS15L1, RAD23A, MLLT1, FHOD1, RPA1, ROBO1, MAPK12, UBR3, LNPK, MAPT, AVIL, SLC37A4, LDB1,
GANC, GLRX, SLC16A5, XTBD1, DLGAP4, SLC38A3, TUT4, KLHL30, EGF, STK25, DMGDH, AHCYL1, CD38, AR, BTBD16, DAPK2, ENO3, ACOX2, CNTLN, MLLT10, VRK2, SKIL, YIPF7, KANSL3, KDM6B,
TMEM11, RBM33, ATP2A1, TBC1D1, DUSP3, CYP3A5, ERBB4, ATF4, MCTS1, CCPG1, SIMC1, RFNG, SLC25A12, RAPSN, GSE1, RELT, VEGFD, FHL3, RTN2, RYR1, PRKAG3, TPST2, ZNF248, SLC35E2A, TNK2,
RBM4, ACVR1, IDH3A, SLC29A2, SCN1B, MYPN, OBSCN, PTPRR, PILRB, TOMM5, GGT7, UBQLN4, GDNF, NDUFV3, ZNRD2, RNF103-CHMP3, FBXW5, CLCN1, DNAJB12, LMOD1, CYP3A43, ANKRD39, TNRC6C, CALCOCO1, RAB1A,
RPS15A, ARPP19, EMX2OS, PLCD4, TMEM25, SEMA4D, CC2D1A, CHUK, SUN1, LRRC20, CHMP2B, EBF3, ANKRD23, ME1, CNKSR1, CEP85, KLHL29, ST3GAL5, PATJ, PHF2, FBXW4, CTPS2, CARM1, SPTBN1, GPR157,
WHAMM, MIPOL1, GPD2, IQCE, SLFN5, FASTK, TMPRSS5, TOM1L2, ARHGAP21, COA8, NDUFA10, HIRA, KAT6B, EIF2D, IRF2BPL, CASTOR2, NFATC2, ARFGAP2, UBXN6, DAGLA, CCT7, ST3GAL2, ECPAS, STAT6, SLC2A8,
ZNF746, SH2D1B, SLC68A1, MIB2, NUSAP1, SQSTM1, KCNJ11, INO80, SETD1B, PRKN, ALKBH3, NFATC3, ACVR1C, RIC1, HDAC11, SMAD7, TFCP2L1, MTERF1, ATP2B2, AIFM2, PSTPIP2, IPO7, STIMATE, TMEM150A, KCNJ18,
ACACB, PMEPA1, SNX9, LIMCH1, SLC26A6, PLBD2, DNAJB6, LRRC41, SLC35E2B, ARHGEF10L, LGR4, GYPC, DVL1P1, SMTNL2, JUP, KCMF1, PRRC2B, RWDD2B, ASB15, CDNF, ASB2, MLXIP, SIX2, INTS8, CCDC69,
SPEG, TAB2, KEAP1, FAM114A1, PNPLA7, GLB1, TM6SF1, CNBP, SGF29, ADAMTSL1, HDLBP, VPS13D, CLDND1, TMEM266, RXRA, PLPPR3, STAU2, UNC13B, PLPPR2, SRPRA
